Organism: Homo sapiens
Source: CM4AI KOLF21J CRISPRi Gene Perturbation Atlas, Harmonizome

Up-regulated genes (244):
PHF24 PDILT PNMA5 EGFL6 ADSS1 ISLR FAM167A BST1 XXYLT1 CIST1 PCDHA11 TOPAZ1 HSPA1L OR11H4 ZNF534 NR1I3 USP26 HPCAL4 FGL2 CYP4F12 BRINP2 CD34 TBC1D3I PPP1R27 NIPAL4
CARD16 PDCD1 EXOC1L TRIM47 WNT4 LMOD3 RANBP2 KCNRG TRPC7 TMPPE PRR18 SPINK6 DNAJC22 HK2 CD6 FGF6 TAS1R1 CLMB PNLIPRP2 SCN10A PHOSPHO1 TMEM168 TNS2 GRIA1 H3C14
APOL1 MAN2B2 ELAVL4 GRHL3 ZNF705D MAGEA4 CIMAP1D LMCD1 CLEC19A TXNL4A SPDYE17 NAPSA DDX18 WFDC13 TEKT5 SPATA31A6 CTXND1 ABCC11 PDE7B SLFN5 ATP10B ZBED6 PRR15L SYS1 ENTPD2
ANKRD62 PDE6A WFDC8 PCDHGA11 ALDH8A1 PRRT1B TLR3 CHAD ACVRL1 GPX5 PTCD3 MMP3 LRTM1 LOC124906892 OR52A5 CPLX4 C2CD2L NCMAP KIF2C SCAP C2CD4B BAG1 TPPP2 CRHR1 TGM6
TLE6 PLCL1 ERFE NLRP9 AVPR2 PARP3 TMEM31 UTS2 HDC TAS2R3 PIWIL1 ITPKA TNS4 RASL10A ABCD3 NIBAN3 DGCR6 PMM2 DERPC RNF224 NT5DC4 GMPR NKX2-2 TUBB8 KLF1
STAP1 PIK3R5 AURKC CELF3 TNNI1 PGAP2 CXCL2 ATP2B3 SH2D6 LGSN HEATR9 CITED1 ANKRD7 ABCB11 SPINT4 NTRK1 PLA1A DNAJC18 CD53 ALG1 TIGD4 TBC1D21 GDF10 PYGM PGAM2
TRIM31 VOPP1 BCL2 BSND UGT1A8 FGFBP2 SLC22A14 EGR2 ERAP2 APIP CD48 CRIP2 TAF7L RNASE7 CPSF4L FAM135B COL6A3 CCR10 FOXP2 TMEM132D HS3ST6 DDN TNFSF4 SLC5A4 PHF6
YAE1 CD8B2 C1QTNF12 SIGLEC1 HAS1 SLC2A9 SLC22A13 DBH ZFYVE1 PODN HTR4 PCDHGA3 GYS2 HTR2C CROCC2 LOC122526780 FBXO40 DDX6 TAF9B GGN CSAG1 SEL1L2 UBTD2 TRHR ZAR1
SERTM2 OCM TMEM176A OVOL3 CHCT1 IQCN ARHGAP40 RTP1 P2RX1 DQX1 CHMP4B C8orf89 LITAFD INTS15 DLK2 PRR36 AOC3 GPR26 H4C11 ERLIN1 ASXL3 PLGLB2 LDB3 FBXO39 GJA4
SPTY2D1 LATS2 AMN NRBP2 IFRD1 ETV2 EFCAB12 LRRC31 PCDHGA2 ROS1 PXDC1 MAST4 LRRN4 CYP3A43 OXER1 LPO P2RY13 FGF22 CCER2

Silenced gene: GOLGA6L4
